# 9-ING-41_LOX-IMVI

Organism: Homo sapiens
Source: Harmonizome dataset Tahoe Therapeutics Tahoe 100M Perturbation Atlas
Set type: drug perturbation
Association: gene-drug perturbation associations by differential expression of gene following drug perturbation
Measurement: gene expression by RNA-seq

9-ING-41 perturbation in LOX-IMVI cell line (Tahoe Therapeutics)

Increased expression (100):
GAPDH EEF2 EXT1 HDAC9 DTNA ABL2 RPS6 SAMD4A RPS12 EIF1 CD44 RPS2 PABPC1 HIVEP2 RPS3 JMJD1C LIMS1 HSP90AB1 NAV3 NPM1 USP34 RACK1 SIPA1L1 NEDD4L ZSWIM6
SLC38A2 ASAP1 RFX3 MYO10 RUNX1 MCTP1 RPL7 PBX3 CXCL8 PTPRG KYNU PPP1R15A RPS8 ANKRD28 GPHN LOC102724023 KPNA4 EIF4G3 PLOD2 EEF1A1 RPS17 EFNA5 PRKG1 RABGAP1L SLC2A3
PTPRK NFATC2 TRIO RPL4 GLS2 RND3 MAML2 OSBPL8 RPL37A SDCCAG8 TXNIP SATB2 BCAS3 MARCHF4 SET ZEB1 RASAL2 DPYD BPTF HMGA2 AHNAK EFNB2 WNK1 EMP1 CDK6
ZCCHC7 ITGA2 ENO1 LIMA1 PRKDC IGF2BP2 RPL12 TEAD1 ADAM32 ASCC3 NFAT5 AGO3 RIMS2 IMMP2L ZNF638 TLE4 EXOC6B DST MED13L MGAT5 INTS6 SPTAN1 CSNK1A1 DOCK1 FOXP1

Decreased expression (100):
HSP90B1, TMSB10, PTMA, MMP12, SLC8A1, HSPA5, AKAP12, MT2A, VIM, TPM4, PHACTR1, RPLP1, CDH13, EPB41L2, ERO1A, FN1, LIMCH1, PKM, SERPINE1, LSAMP, KDM3A, ITGB1, POTEF, P4HB, UBR5,
NTM, ARHGAP18, YBX1, KIAA1549L, KCNMA1, CANX, ELL2, RPL35A, CALR, RAD21, ANXA2, ZNF292, FTL, CAVIN1, NDRG1, TOP2A, PGK1, PFN1, CENPF, HNRNPA1, VCL, UGCG, SCD, NAMPT, ADAM9,
NRP2, DIAPH3, CALM1, RPS21, RBM39, PLEKHA5, LMAN1, APBB2, RTN4, SEPTIN7, IFI16, TPI1, EGR1, QKI, H1-0, LOC112694756, TMEM263, COL6A1, ASPH, NUCKS1, FAM162A, BNC2, BTG1, CNOT2, HDLBP,
MT1X, ARPC2, HMGA1, CCDC80, WSB1, RPL13A, KDM5B, MYH9, LMNA, GNAS, DNER, LUC7L3, C2CD2, SF3B2, NLGN1, RPS24, MARCKS, PNISR, RPS19, DEK, MAP4K4, SETD5, GCC2, ANLN, VEPH1
